Organism: Homo sapiens
Source: Enrichr library RNAseq Automatic GEO Signatures Human
Set type: genes differentially expressed between conditions of a GEO RNA-seq study

Up-regulated or higher (250):
ABRACL AC006011.4 AC243687.1 AIF1L ANP32A ARHGEF16 ARL4C ARPC1B ATOX1 ATP5PO ATP6V1E1 B2M BBS4 BFSP1 BMS1P13 BOLA2B C15orf61 C19orf18 C5orf46 CAMK2N1 CAMK2N2 CAPSL CARD19 CASTOR1 CAVIN2
CBR1 CCDC152 CCKBR CCN3 CCNQ CD200 CD276 CD34 CD70 CD79A CD96 CDR2L CDS1 CHPF CLPP CMC1 CNTNAP4 COPS2 CORO2A COX6B1 CPS1 CRTAP CT45A7 CTAGE8 CTSA
CXCR5 CYP24A1 CYP7B1 DHDH DHFR DLEU7 DNAJC1 DNASE2 DND1 DPYSL5 DUT DXO EBF4 EBP EHD4 EID1 EIF3J EIF4EBP1 EMID1 EPHB6 ERP29 ERP44 ETFRF1 FABP5P7 FAM20C
FGF21 FLOT2 FRG1 FTH1 FTL FUCA1 FXYD5 GAGE13 GAGE2E GASK1A GJD3 GM2A GNAZ GNB5 GNRHR2P1 GOLGA6L3P GOLM1 GP1BB GSDMD GTF2F2 GTF2H2B H2BC19P HAND2 HAPLN1 HEPH
HES1 HEXA HPF1 HSD17B3 IAPP IER3 IFI30 IGSF8 IL10RB IL22RA1 INTS14 ISCA1P1 ITGB1BP1 KCNG1 KCNJ8 KGD4 KIAA0040 KIFC2 KRT14 LARGE2 LDHB LEO1 LIMCH1 LINGO1 LMAN2
LSM4 LSR LYSMD2 MACROH2A2 MAGEB17 MAGED4 MALSU1 MANF MDK MFAP2 MGST1 MIEN1 MIMS2 MMP15 MNS1 MPO MRPL58 MRPS15 MRPS18A MRPS27 MRPS35 NDUFB11 NDUFB3 NDUFB4 NDUFB7
NID2 NINJ1 NMU NPC2 NPDC1 NPTN NR2F6 NRBP2 ONECUT1 OTOP2 OVOL2 PACS2 PAGE2B PCDH17 PCYOX1L PDCD1 PDIA3 PDLIM4 PEDS1-UBE2V1 PKM PLEKHB1 PMEPA1 PML POLR2L PPDPF
PPIC PRB3 PRDX2 PSMG1 PTCHD4 PYROXD1 RAB11A RASL10B REEP2 RHPN1 RNASEK-C17orf49 RP11-104G3.2 RP11-23J9.6 RP11-299H22.3 RP11-325O24.5 RP11-466H18.1 RP11-529K1.3 RP11-651P23.4 RP11-673C5.1 RP5-1028K7.3 RPL17-C18orf32 RPL23AP42 RPLP1 RTF1 S100A11
S100A2 SACK1H SDC1 SEMA6B SEMA7A SEPTIN6 SERF2 SHANK3 SIGIRR SLC16A3 SLC27A2 SMIM10L1 SMIM11 SMOC1 SMPD1 SORD SRPX SSR2 ST3GAL4 STIMATE-MUSTN1 SURF2 TBCA TECR TGFB1 THBS1
THY1 THYN1 TIMP1 TINAGL1 TIPIN TLE5 TMEM179 TMEM38A TNFSF12 TSPAN33 TTC3P1 TUBG1 TUSC3 UBE2F-SCLY UBL7 UNC119 UNC5A VAMP8 WFDC2 XAGE2 YIF1B ZBED2 ZCRB1 ZDHHC12 ZNF853

Down-regulated or lower (250):
ANGEL1 ABAT PCDHGA2 RGS20 KATNBL1 RGPD5 DDX60L PIGA ACSL5 COL12A1 RAP1GAP2 NUMB SPATA7 SERPINE3 TENT2 NF1P8 RASA3 PKD1 CDC14A PPY CHKA MCM3AP ABCA13 MUC5AC GPHN
RRN3P1 PLEKHH1 SMURF2 CREBBP CT45A5 CEACAMP10 POMT2 HBB FLCN MAP3K9 ANKRD10 PIP5K1A RP11-1281K21.1 RPL9P7 OR3A1 AJUBA NF1P9 SEC23IP MYOF THAP12P8 MPV17 ERN1 TMEM204 MFSD11 MYO18B
GBF1 GCNA TRAF1 MSLN TOGARAM1 INSYN2B LRRC4C WDHD1 KIAA0586 OSBP2 EGR4 SPIRE1 NF1P10 CREB5 H2AB1 GPCPD1 AADAC PCNX1 SCN4A PLAGL1 CT45A1 G2E3 IL1RAPL1 XXBAC-BPG246D15.9 PCID2
NTSR1 BMS1P17 IL24 IL31RA DOCK4 CPXM2 PDK1 MMP19 MED17 GNA15 ALOXE3 INSC TGIF2-RAB5IF RP11-345J4.3 SLC2A14 CYTH4 MMRN2 KIAA0753 ABCC1 DNAL1 ZNF222 AS3MT ABCA3 PTPN21 GPATCH2L
AL513122.1 ZFP82 RP11-192M23.1 TAF1 PCNX4 DNMT3B PPM1AP1 IL1A ATP5PDP4 NMRAL1 NR4A3 MARF1 PROX2 MIDEAS CTAGE4 AD000671.6 ZNF697 CRTAM RENBP NBPF26 PLA2G4C H4C8 NEGR1 DPY19L2P1 AC069542.1
RP11-697E2.6 NEURL3 ZNF615 GALC HCG4 SLC39A2 CH17-53B9.2 KDM6B SNX18P24 SMG1P3 OTOGL PTPRH TMEM71 RBM4 DDX11L1 TMEM151B ZNF200 WDR4 DIP2A NOC3L TMC7 PEAR1 ULK4P1 IL32 AC255361.1
AKR7A2P1 TSPAN2 SELENBP1 RD3 CFAP65 SOS2 ZFYVE26 XYLT1 JAK2 MED15P1 NHLRC2 BIRC3 SAMD4A SMG1P4 SPTB KMT5AP1 PCNT NPAP1P2 SYNE1 FLNC SPDYE2B CYP4F62P PTTG1P1 RALGAPA1 RNASE1
SLC41A2 ZNF542P IFFO1 ZNF597 ITPRIPL2 STRN3 PCDH7 CCDC144NL DRAM1 DCAF4 ITGAM AC008074.1 PKD1P5 ZFP37 RP11-261B23.1 CXCL8 CGB3 SPTLC2 GTF2IP9 TTC8 SEC31B TBX10 ADPRHL1 GDF1 FANCD2OS
ALDOC CRAMP1 PER1 AC068491.3 PDZK1P1 RP11-433A19.2 GAPDHP40 SMG1 NT5C2 ARHGEF7 NPIPB4 DHRS9 VAV1 GOLGA8O AC009336.19 EGF DAAM1 FDPSP8 SORCS2 PCDHGB5 C8orf44-SGK3 BLK GNPNAT1 TRIML2 CYP4F11
SLC9D1 CTC-360G5.8 KIAA1217 RIMS1 CENPK ZNF718 LTB4R2 COL5A3 SNAPC1 PRKCH TRAPPC10 TBC1D12 ENTPD5 BST2 ACSM4 BLOC1S5-TXNDC5 TUFT1 ATG14 NPIPA8 RP11-958N24.1 CD163L1 TNFAIP3 HK2 RP11-113C12.4 NEBL

Set: Arginine Integrating E2F Set GSE111960 1
Study: GSE111960
